CPC006 PC3 6H-elesclomol-10.0
Homo sapiens, Enrichr library LINCS L1000 Chem Pert

Set type: genes differentially expressed after treatment with a drug or compound
Resource: https://clue.io/

Up-regulated or higher (37):
- CCDC25 (coiled-coil domain containing 25)
- HSPH1 (heat shock protein family H (Hsp110) member 1)
- PTK2B (protein tyrosine kinase 2 beta)
- FN1 (fibronectin 1)
- EP300 (EP300 lysine acetyltransferase)
- CDHR1 (cadherin related family member 1)
- CD81 (CD81 molecule)
- CENPN (centromere protein N)
- RNF34 (ring finger protein 34)
- MELK (maternal embryonic leucine zipper kinase)
- FAM234B (family with sequence similarity 234 member B)
- ERLIN1 (ER lipid raft associated 1)
- DICER1 (dicer 1, ribonuclease III)
- CEP97 (centrosomal protein 97)
- ZNF586 (zinc finger protein 586)
- ADRA1A (adrenoceptor alpha 1A)
- HSP90B1 (heat shock protein 90 beta family member 1)
- PTMA (prothymosin alpha)
- DMAC2 (distal membrane arm assembly component 2)
- NREP (neuronal regeneration related protein)
- AKAP9 (A-kinase anchoring protein 9)
- DNAI2 (dynein axonemal intermediate chain 2)
- OR10J1 (olfactory receptor family 10 subfamily J member 1)
- CLN3 (CLN3 lysosomal/endosomal transmembrane protein, battenin)
- ANKRD12 (ankyrin repeat domain 12)
- LDB3 (LIM domain binding 3)
- RARB (retinoic acid receptor beta)
- PHGDH (phosphoglycerate dehydrogenase)
- IGHM (immunoglobulin heavy constant mu)
- GAPDH (glyceraldehyde-3-phosphate dehydrogenase)
- ALDOB (aldolase, fructose-bisphosphate B)
- ARTN (artemin)
- ACAA2 (acetyl-CoA acyltransferase 2)
- BSPRY (B-box and SPRY domain containing)
- INVS (inversin)
- BNC2 (basonuclin zinc finger protein 2)
- IL16 (interleukin 16)

Down-regulated or lower (28):
ABCE1, AGL, ALG12, ANAPC5, ARHGEF17, ATF1, ATP2B1, AURKA, BAHCC1, BAIAP2, BHLHE40, C10orf95, CDKN2D, CTNNA1, CTRL, DDX3X, ERVMER34-1, GRK3, H2BC8, HNRNPH3, IL6ST, ITFG2, MAPKAPK2, NNT, NOS3,
PPP1R17, RECK, SPAG7
